Organism: Homo sapiens
Source: Enrichr library LINCS L1000 Chem Pert
Set type: genes differentially expressed after treatment with a drug or compound
Resource: https://clue.io/

Up-regulated or higher (58):
- RPS11 (ribosomal protein S11)
- BTG1 (BTG anti-proliferation factor 1)
- ZFP36L2 (ZFP36 like 2 zinc finger CCCH-type)
- CELF2 (CUGBP Elav-like family member 2)
- QPRT (quinolinate phosphoribosyltransferase)
- PDCD4 (programmed cell death 4)
- C1S (complement C1s)
- TNS1 (tensin 1)
- UCP2 (uncoupling protein 2)
- C3 (complement C3)
- CYP1B1 (cytochrome P450 family 1 subfamily B member 1)
- HMGCS1 (3-hydroxy-3-methylglutaryl-CoA synthase 1)
- FADS1 (fatty acid desaturase 1)
- EFEMP1 (EGF-like fibulin extracellular matrix protein 1)
- ME1 (malic enzyme 1)
- ABHD4 (abhydrolase domain containing 4, N-acyl phospholipase B)
- PAPSS2 (3'-phosphoadenosine 5'-phosphosulfate synthase 2)
- CENPE (centromere protein E)
- INSIG1 (insulin induced gene 1)
- CDO1 (cysteine dioxygenase type 1)
- CRABP1 (cellular retinoic acid binding protein 1)
- OLFML3 (olfactomedin like 3)
- JUND (JunD proto-oncogene, AP-1 transcription factor subunit)
- GGH (gamma-glutamyl hydrolase)
- IFI16 (interferon gamma inducible protein 16)
- VIM (vimentin)
- IGFBP2 (insulin like growth factor binding protein 2)
- SPON1 (spondin 1)
- KIF14 (kinesin family member 14)
- XIST (X inactive specific transcript)
- CXCR4 (C-X-C motif chemokine receptor 4)
- CYP51A1 (cytochrome P450 family 51 subfamily A member 1)
- IL7R (interleukin 7 receptor)
- RPL38 (ribosomal protein L38)
- PCK1 (phosphoenolpyruvate carboxykinase 1)
- MLLT3 (MLLT3 super elongation complex subunit)
- CLIC5 (CLIC family member 5)
- IFITM1 (interferon induced transmembrane protein 1)
- HSPB8 (heat shock protein family B (small) member 8)
- PTX3 (pentraxin 3)
- IGHM (immunoglobulin heavy constant mu)
- EDNRB (endothelin receptor type B)
- PID1 (phosphotyrosine interaction domain containing 1)
- C1R (complement C1r)
- KLF2 (KLF transcription factor 2)
- ADGRG2 (adhesion G protein-coupled receptor G2)
- SERPING1 (serpin family G member 1)
- ADH1B (alcohol dehydrogenase 1B (class I), beta polypeptide)
- SERPINF1 (serpin family F member 1)
- FABP1 (fatty acid binding protein 1)
- DCN (decorin)
- RGS1 (regulator of G protein signaling 1)
- CYP4B1 (cytochrome P450 family 4 subfamily B member 1)
- GPX3 (glutathione peroxidase 3)
- CFB (complement factor B)
- MSMO1 (methylsterol monooxygenase 1)
- TSC22D3 (TSC22 domain family member 3)
- SELENBP1 (selenium binding protein 1)

Down-regulated or lower (51):
JADE2, TM4SF1, ENPP4, SHB, FEZ1, ADRB2, S100A2, PAN2, ABCG1, SOX4, MAP7, SERPINI1, CCND1, ANXA10, FOXC1, TGFA, HHEX, HMGA2, PHLDA1, HBEGF, S100P, FKBP1B, DUSP4, EREG, SERPINE1,
KRT17, SOBP, KLF5, SPRY4, JAG1, BHLHE41, TFAP2A, CD58, STK39, C2CD2, DKK1, SPOCK1, ENOPH1, CSTA, SPP1, IL1RN, EEF1E1, KCNMA1, SLC20A1, RAB20, CSRP1, NDRG1, AMIGO2, SOX9, COL4A5,
S100A8

Gene set: LJP005 MCF10A 3H-tozasertib-10
